# CD79B

Organism: Homo sapiens
Source: Harmonizome dataset LINCS L1000 CMAP CRISPR Knockout Consensus Signatures
Set type: gene perturbation
Association: gene-gene associations by differential expression of gene A following perturbation of gene B
Measurement: gene expression by L1000 assay

CD79b molecule, immunoglobulin-associated beta. The B lymphocyte antigen receptor is a multimeric complex that includes the antigen-specific component, surface immunoglobulin (Ig). Surface Ig non-covalently associates with two other proteins, Ig-alpha and Ig-beta, which are necessary for expression and function of the B-cell antigen receptor. This gene encodes the Ig-beta protein of the B-cell antigen component. Alternatively spliced transcript variants encoding different isoforms have been described. [provided by RefSeq, Jul 2008] (NCBI Entrez Gene Database, 974)

Increased expression (249):
CXCL14, NEBL, CARMIL1, TFDP1, CAMK2N1, LMO2, HPGD, CEACAM5, CA2, CTSC, PLK1, CXCL12, ANXA1, SLC16A1, DKK1, RBM34, EDN3, C7, ADH1B, PBX1, CD36, EIF2S3, MAGEA3, COG7, ABLIM1,
BRCA1, MTUS1, MAGEA12, HSPB1, NTS, PLSCR4, UQCRC2, FABP4, BMP4, OPHN1, SFRP1, CLEC2B, DMD, STOM, CLIC5, MATN2, BEX1, F3, PLP1, ABCA8, RGS5, SRSF1, DAXX, ADM, CD93,
FGF9, STXBP2, ACKR3, UGT2B28, CLDN8, GATM, ABCG2, CFD, NPY1R, RBMS1, FKBP5, CANX, CXADR, ALDH1A1, LXN, KRT20, SERPINA1, RASSF2, CCNG1, ANOS1, MEN1, PCK1, RDX, SEMA6A, CEACAM1,
PIGP, S100P, MAB21L2, NOLC1, SCD5, EEF1A2, HOXB7, SPARC, NHERF1, TPBG, FCGBP, PSMA7, PTPRZ1, HSPD1, S100A7, RBBP4, CST1, PTGIS, NDN, HBB, PITX1, KRT23, ARHGEF3, NELL2, JADE2,
NID1, COX7B, HOPX, L1CAM, ALDH5A1, SPRR3, PTPRN2, NDUFAB1, PLPBP, NRN1, CD53, B3GNT2, FHL1, ACOX2, HACD3, POSTN, CEACAM6, HEY1, SLC39A8, NUDT21, TAF9B, SELENOP, GAS1, ASAP1, GREM1,
HSD11B2, LYZ, OXA1L, ZNF652, SET, SEC14L1, LYVE1, LSM5, FGF13, PEG3, MRPL19, ASF1B, ITSN1, PTCH1, TYRP1, PCLAF, ACTA2, PDGFD, NPM1, MME, PDE4B, PDZK1, SRSF5, DMAC2L, EIF4B,
FDX1, XRCC5, PRR15L, CDH5, SERPINB5, TFAP2C, DPYD, ME2, FOXF1, CLCA4, COL5A2, MRPL39, ADH1C, EXOC5, SCGB2A1, ACAA2, COX4I1, COLEC11, GUSBP3, CYP26B1, BRD7, CHEK1, TXN, SDHD, DDX21,
ELF1, S100A8, PEBP1, MS4A4A, MBD2, CLC, MRPS18B, LUM, COQ9, FGFR2, LAGE3, F2R, MTARC2, SLC7A7, THBS2, SLC2A5, IQGAP2, FLNA, SLC27A2, DCN, MBD1, RGCC, CDK5R1, KLF6, DCHS1,
CYTIP, PDHB, EIF3K, NCK1, PSAT1, CA4, ADAT1, GABRE, TMSB15A, LOXL2, CYP3A5, UNG, MKI67, STATH, TPX2, COBLL1, MKNK2, ATP5PD, PRMT2, SLC17A5, NPIPB3, HMGCS2, IFRD2, LDB2, CRABP1,
PAPSS2, RAB1A, FABP5, TMEM230, IFI16, TNC, EMC2, IARS2, CD52, MYH10, SORBS1, NQO2, RHOH, GBA3, CALML5, KARS1, LYRM2, FAR2, CCL14, COMMD10, AHNAK2, MT2A, DLAT, GRK5

Decreased expression (249):
CCL20, TGFBI, ALDH2, CHAC1, ADO, ZBTB18, LCN2, BASP1, ALDH7A1, NBL1, CD9, MMP7, RAMP1, CYP1B1, PENK, PTN, ODC1, ARHGAP22, TIMM22, BIK, RNF167, DEGS1, KLK11, ELN, ATP13A3,
AGR2, H2BC12, MBL2, SMAD7, IDO1, POLG2, SFRP4, COL9A2, COPS7A, TFPI2, LGR5, CXCL1, GEM, SORBS2, CFB, SLC7A8, YBX3, ASNS, TPSAB1, RERE, STK26, CD7, TARP, PSME4, BCAT2,
NXN, NPC2, MAD1L1, ELOVL5, MET, CTBP2, PFKM, INPP5A, AKAP8L, PGGHG, PTP4A3, LTBP2, PDLIM4, PLEKHF1, PLBD1, CNPY3, CRLF1, JUNB, LOXL1, DDAH1, KRAS, HDAC9, CXCL5, SFN, KRT19,
CPSF4, PAEP, NUPR1, PRKCZ, CLGN, DNMBP, CLDN4, MIOS, KLK2, HMOX1, LBH, PBXIP1, YME1L1, MLF2, NISCH, NOTCH2, LYN, CHST2, PCP4, INHBA, RNPS1, FAM117A, GALNT1, GALE, CD1E,
PGC, PLA2G7, PMM1, TRIO, PLD3, TLK2, SOCS1, APOL1, DVL1, EFHD2, CPM, STK38L, COMP, UBE2L6, RORA, APMAP, CAMKK2, CXCL9, MYBL1, TMPRSS2, MED13, CXCL3, COL16A1, PTK2B, ACP3,
TAX1BP3, SUCO, IRF9, PMEPA1, TNK2, IFI6, P4HA1, GALNT3, NIBAN1, MSMB, WASL, KLHL21, CRYM, SERPINI1, WT1, ISG15, APOD, CTH, NEO1, PLAAT1, MX1, KCNS3, GAS6, EML3, GPX3,
FIS1, PTP4A2, NOTCH2NLA, GSAP, GGA1, TES, CREB1, IGFBP2, IPO13, FUCA1, GRWD1, BIN1, PLXNB2, TNFRSF12A, RNF19B, CACNA2D2, ATG2A, CD151, NSMF, XCL1, NADK, TSPYL5, TRIM13, PKM, YARS1,
WFDC2, CD8A, VTCN1, EPS8, RELA, DAPK3, EHBP1L1, KLK3, MPRIP, ARMCX6, MAGEB2, MUC1, PTPRD, NAV3, IGFBP1, GLS, TTC38, RIT1, CAMK1, MYB, AK1, MICAL2, MLPH, SLC38A1, LMNA,
CXCL13, CLCN4, HPN, C2CD2, ADAM9, ZMIZ2, KCTD17, BTG2, NCDN, SMTN, EFNB2, PPP3CB, CXCL11, PTGS2, SPATA20, VEGFC, ATG4B, ISLR, LIF, SEMA4C, CHKB, ALOX5, LDOC1, CAPN1, CIT,
GTPBP1, RBCK1, SRP54, NAPA, REPIN1, PICALM, CRISPLD2, SFTPB, VGLL4, WDR41, C11orf24, ADARB1, GNL2, ARAP1, TNFRSF14, TMEM158, SYNE1, SHMT2, H1-0, FTH1, ARF5, DSE, HGS, FAAH

Link: https://ncbi.nlm.nih.gov/gene/974
